Organism: Homo sapiens
Source: Enrichr library LINCS L1000 Chem Pert Consensus Sigs
Set type: genes differentially expressed after treatment with a drug or compound
Resource: https://maayanlab.cloud/sigcom-lincs/#/Download

Up-regulated or higher (245):
CD320, COX17, TMEM255A, PWP1, NSF, PRC1, NEFH, PAFAH1B1, REXO2, HOXB2, FASN, HOXB6, CD55, IFRD2, IPO13, PEMT, LRP8, COL16A1, TNMD, CANT1, DHDDS, PLA1A, SOD3, PLXNC1, MCM6,
L1CAM, SLC25A46, RUFY2, SVEP1, PSMD12, LY6E, LSM5, DNM3, CD44, GLA, GAL, MAN1A2, NDUFAB1, DPP4, IL6, ATP1A2, TYROBP, NAV2, COL4A3, RUFY3, PFKM, ADAM23, ADCY9, PDGFRL, PCLAF,
PDLIM7, STK39, LAT2, NEFM, TAC1, PIEZO2, SPP1, ABAT, PSMB5, SLC43A3, COL2A1, NR2F2, IGSF3, MTUS1, LAMP5, ITM2C, AMPH, LPL, IMP4, SNX4, CDV3, PTS, SCAF4, LAP3, NOTCH2NLA,
NRIP1, REEP1, HTR3A, RBFOX1, CHGB, PPIF, ADIPOQ, COBLL1, PPARG, STMN2, RGS16, ESR1, HOXC6, IGF1, PIR, PUDP, CLASP1, S100A11, NOVA1, RHBDF1, POLR3B, PDZK1, ARL6IP1, SDC1, TCTA,
MXRA5, MATN2, C7, PEG3, SHOX2, THAP11, CILP, SHC1, ZBTB20, WSB1, HOXC10, G3BP1, ABCB6, MX1, TXNRD1, ACAT1, SFRP4, MGLL, SRPX, PON3, FHOD1, STK10, SNAP25, MFAP4, MAOA,
RTN1, SCUBE2, SPEN, TFF1, MAGEA1, HYOU1, PRR11, PRDX4, LPCAT1, BST2, SIKE1, GABRE, ZBED1, HSPA1A, WASL, CGA, LGALS3BP, ODC1, CXCL14, SLC35D1, ADH5, LAMB1, REX1BD, KAT6B, DTX4,
SLC16A6, EEF1A2, EXT1, HOXB5, IGF1R, REV3L, HOXB7, NVL, ROR2, GAREM1, SNX10, CALCA, ZNF593, TTC39A, IRAK1, PSMD11, PEG10, CDO1, MEST, RET, GSE1, CTSD, LTBP4, ITGB1BP1, AZGP1,
SEZ6L2, SIGLEC15, AKR1C2, SOBP, AKR7A2, KIF1A, DENND1B, PTTG1, TRRAP, PCP4, MLLT11, ABHD4, ELAC2, FZD2, NPIPB3, HOPX, ARMCX3, PLK1, BHMT2, NCAM1, PLA2G2A, MYH10, OLFM1, CDC20, CENPT,
SV2C, SRM, CPE, DKC1, RTN2, ZC3HAV1, RASL12, CRABP2, RPL10, NOTCH1, PDLIM3, UBR4, SLC20A1, PPP1R14B, SLC17A6, DDX39A, MTRR, NFATC3, CCL19, ATP2A3, CUX1, SETBP1, LXN, DLC1, E2F2,
MX2, EIF3J, PLXNA1, CITED1, PDLIM5, FABP4, GLRX, PTPN3, TXNDC9, MFAP2, TBC1D9, POLR3E, METTL9, ISOC1, TMED5, ADCY1, PMM2, CTSC, RNF128, AKR1C1

Down-regulated or lower (247):
ABCG2, ABHD6, ACTA2, ACTB, ADD3, AK4, ALCAM, ALDH1A1, ANXA1, APBB2, APOBEC3A, APOBEC3B, AQP3, ARHGAP26, ARHGAP29, ATP6V1D, BAMBI, BCAT1, BCL6, BIK, BRD2, BST1, BTG1, C5AR1, CA2,
CAV1, CAV2, CBX7, CCN2, CCPG1, CDC37, CDK2AP1, CDK5RAP3, CFB, CHPT1, CIAO3, CITED2, COL1A2, COL3A1, COL8A1, COQ8A, CORO1A, COXFA4L2, CP, CPA3, CPPED1, CRIP1, CRIP2, CSGALNACT1, CSTA,
CXADR, CXCL5, CYBB, CYFIP1, DAPK1, DAXX, DDIT4, DEFB1, DEPP1, DKK1, DLST, DNASE2, DRC9, DSP, DUSP1, EAPP, EGLN1, EIF2S3, ELANE, ELF3, ELOVL5, ENO2, ENPP4, EPAS1, ERAP2,
EREG, F8, FABP7, FAM171A1, FCGR2A, FCGR2C, FGFR3, FLG, FLI1, FPR1, FZD6, GABRP, GASK1B, GATM, GIMAP6, GJA1, GLTP, GLUL, GNAI1, GPER1, GPM6A, GRAMD2B, GRB7, GSTZ1, GYPC,
HACD1, HIPK3, HLA-B, HMGCS2, HSPA8, ID1, IFITM1, IFITM2, IFITM3, IL15, IL7R, IVNS1ABP, JAG1, KCNJ2, KLF4, KLF5, KLF9, KLK11, KLK7, KRT14, KRT16, KRT17, KRT5, KRT6A, KRT6B,
LAMP3, LAPTM4B, LCK, LCN2, LGALS3, LILRA2, LMO4, LRRC23, LTA4H, LTF, LY6D, MAL, MAN1A1, MARCKS, MAX, MCTP1, METRN, MLF1, MMP12, MNDA, MS4A3, MT1G, MYB, MYLK, MYRF,
NAP1L3, NCF2, NRN1, NTS, NUPR1, OSTF1, P2RY13, PADI2, PAN2, PAPSS1, PCDH9, PDK4, PDP1, PDZK1IP1, PELI2, PFKL, PGAP3, PGC, PI3, PLBD1, PLSCR3, PLSCR4, PNRC1, PODXL, PPP1R11,
PRKCA, PRR16, PRTN3, PSAT1, PSIP1, PTP4A1, PTX3, RAB14, RARRES1, RCAN1, RELB, RNASE1, RNF167, RRAS, RRS1, S100A10, S100A2, S100A7, S100A8, S100A9, S100P, SAT1, SCGB1A1, SDC4, SERINC5,
SERPINB2, SERPINB3, SERPINI1, SLC16A1, SLC22A4, SLC25A14, SOX9, SPARC, SPINT2, SPRR1B, SPRR2B, SPRR3, SRC, SSBP2, STARD3, STC2, STEAP1, STK38L, SULF1, TAGLN2, TBC1D31, TGFBR2, TLR4, TM6SF1, TMEM45A,
TMEM47, TMOD3, TNFAIP2, TNFAIP3, TOX, TPM2, TRIM22, TSPAN31, TUBA1A, TUBB2A, TWIST1, TXNIP, TYRP1, VAT1, VEGFC, VIM, WFDC2, WIF1, YPEL5, YWHAZ, ZEB2, ZNF266

Gene set: Azithromycin
